Gene list: 14d DDAVP
Species: Rattus norvegicus
Database: Enrichr library TG GATES 2020
Set type: genes differentially expressed in rat or human cells and tissues after a compound
Resource: https://toxico.nibiohn.go.jp/english/

Genes (71):
- Aig1 (androgen-induced 1)
- B3gnt2 (UDP-GlcNAc:betaGal beta-1,3-N-acetylglucosaminyltransferase 2)
- Cacna1f (calcium voltage-gated channel subunit alpha1 F)
- Cdc14a (cell division cycle 14A)
- Cdkl5 (cyclin-dependent kinase-like 5)
- Chodl (chondrolectin)
- Col6a3 (collagen type VI alpha 3 chain)
- Cpb1 (carboxypeptidase B1)
- Crem (cAMP responsive element modulator)
- CRXOS
- Csad (cysteine sulfinic acid decarboxylase)
- Cxcl1 (C-X-C motif chemokine ligand 1)
- Cyp4a1 (cytochrome P450, family 4, subfamily a, polypeptide 1)
- Dgkd (diacylglycerol kinase, delta)
- Dhx58 (DEXH-box helicase 58)
- Dusp1 (dual specificity phosphatase 1)
- Ech1 (enoyl-CoA hydratase 1)
- Eci1 (enoyl-CoA delta isomerase 1)
- Egr1 (early growth response 1)
- Eif4ebp3 (eukaryotic translation initiation factor 4E binding protein 3)
- Fam117b (family with sequence similarity 117, member B)
- Fam91a1 (family with sequence similarity 91, member A1)
- Filip1l (filamin A interacting protein 1-like)
- Fkbp5 (FKBP prolyl isomerase 5)
- Gcnt4 (glucosaminyl (N-acetyl) transferase 4)
- Gramd4 (GRAM domain containing 4)
- Grem2 (gremlin 2, DAN family BMP antagonist)
- Hadhb (hydroxyacyl-CoA dehydrogenase trifunctional multienzyme complex subunit beta)
- Hs6st1 (heparan sulfate 6-O-sulfotransferase 1)
- Ifi44l (interferon-induced protein 44-like)
- Igfbp1 (insulin-like growth factor binding protein 1)
- Iyd (iodotyrosine deiodinase)
- Jag1 (jagged canonical Notch ligand 1)
- Lancl1 (LanC like glutathione S-transferase 1)
- Lox (lysyl oxidase)
- Lrrn4 (leucine rich repeat neuronal 4)
- Mid1ip1 (MID1 interacting protein 1)
- Myo5c (myosin VC)
- Nedd9 (neural precursor cell expressed, developmentally down-regulated 9)
- Nr0b2 (nuclear receptor subfamily 0, group B, member 2)
- Onecut1 (one cut homeobox 1)
- Pigu (phosphatidylinositol glycan anchor biosynthesis, class U)
- Pkp2 (plakophilin 2)
- Plin3 (perilipin 3)
- Pmp22 (peripheral myelin protein 22)
- Prkra (protein activator of interferon induced protein kinase EIF2AK2)
- Pxmp4 (peroxisomal membrane protein 4)
- Rbpj (recombination signal binding protein for immunoglobulin kappa J region)
- Rcan1 (regulator of calcineurin 1)
- Rdx (radixin)
- Rin2 (Ras and Rab interactor 2)
- Rtp3 (receptor (chemosensory) transporter protein 3)
- S1pr2 (sphingosine-1-phosphate receptor 2)
- Serpina5 (serpin family A member 5)
- Slc22a23 (solute carrier family 22, member 23)
- Smad7 (SMAD family member 7)
- Socs2 (suppressor of cytokine signaling 2)
- Spink1 (serine peptidase inhibitor, Kazal type 1)
- Stx17 (syntaxin 17)
- Synj1 (synaptojanin 1)
- Tagln (transgelin)
- Tk1 (thymidine kinase 1)
- Tmem248 (transmembrane protein 248)
- Tppp (tubulin polymerization promoting protein)
- Traf6 (TNF receptor associated factor 6)
- Trim5 (tripartite motif-containing 5)
- Upk1b (uroplakin 1B)
- Vgll4 (vestigial-like family member 4)
- Vnn1 (vanin 1)
- Xkr8 (XK related 8)
- Zcchc7 (zinc finger CCHC-type containing 7)
